Organism: Homo sapiens
Source: Enrichr library LINCS L1000 Chem Pert
Set type: genes differentially expressed after treatment with a drug or compound
Resource: https://clue.io/

Up-regulated or higher (83):
ABCC3, ABCC6, ACSBG1, ADCK2, ADCY9, ADIPOR2, AGER, ALDH1A2, ALDH3A2, AMIGO2, ANAPC5, APBB2, APOA1, AREG, ARHGAP19, ARHGAP22, ASAP2, ATOSB, BBIP1, BBLN, CALU, CCNB1, CD164, CDK10, COX7C,
CTBP2, CYP1A2, DDX31, DICER1, DLEC1, DPT, DPYSL4, DR1, DTNA, ECEL1, FBLN1, HAVCR1, HBB, HSPG2, HTR2C, HTR3A, HUS1, HYMAI, ID4, IDH2, IFNW1, IGF2R, IGFALS, IL22RA1, IL27RA,
INPP5D, IQSEC3, ITGB3, KDM4A, KIRREL1, KLK13, LETM1, LMF2, LOC145678, MAPRE3, MPP3, NOX4, NPM1, NPR2, NR2F6, NRP1, OR7C1, PDE4DIP, PKIG, PMAIP1, PMPCA, PPAN, PTMA, PTPRC, RAB11FIP2,
RAB3GAP2, RADX, RALBP1, RARB, SLC66A2, SOX4, ST3GAL6, WFDC8

Down-regulated or lower (163):
ABCA5 ABCA6 ACOT7 ADAM10 AGRP AIPL1 ALDOC ANKRD2 ANKRD36BP2 ANPEP ANXA11 ANXA5 AOX1 APOC1 APOO ARAP2 ARG2 ARGLU1 ARHGAP28 ARHGAP32 ARHGEF12 ARHGEF3 ARID4B ARID5B ARL4C
ARPC2 ASAH1 ASCL3 ASIC2 ASIC3 ASMT ATG9A ATP2A3 ATP2C1 ATP9A BAD BMS1 C2 C8A CA12 CALM1 CARMIL1 CASP3 CCDC33 CCDC40 CCHCR1 CCL5 CD180 CD3G CD4
CD86 CDK14 CDON CDV3 CENPC CEP104 CEP112 CES2 CHD3 CHIC2 CIAO3 CLEC16A CNOT4 CNTLN CNTN2 COA1 COL4A6 COMMD8 CREB3L1 CROCC CTRL CYLD CYSLTR1 DAXX DBP
DCP1A DDX19A DEGS1 DIAPH1 DNAH3 DNAH6 DNAI2 DNAJA3 DNAJB4 DSP DUS1L DYRK1B EEF1D ELK4 EML3 EXOC7 FLT1 FOXC2 FOXN1 FUBP1 GABARAP GNPDA1 GPR37L1 HADH HECW1
HFE HIKESHI HLF HROB HTATSF1 HYAL4 IARS2 IGHM IPO13 JADE2 KAT6A KLF9 KLHL21 LINC01565 MAP2K5 MELK METRN MNAT1 MYL9 NALF2 NNT NOP16 NPEPL1 NUP93 NUSAP1
OXA1L PAK6 PARP1 PHGDH PLXNA1 POP4 PPP1R14B PSMD2 REEP4 RPL18 RREB1 SGCB SLC25A14 SMNDC1 SOX11 SPINK2 STAT5B STEAP1B TCERG1 TIMP2 TMCO1 TMEM230 TMEM97 TSPAN3 USP14
ZC2HC1C ZNF586 ZNF783 ZNF79 ZNF821 ZNF862 ZNHIT2 ZNHIT3 ZNHIT6 ZSCAN12 ZSCAN16 ZYX ZZEF1

Set: CPC011 MCF7 24H-piroxicam-10.0
